CRCGN010_HEPG2_24H:J23
Homo sapiens, Harmonizome dataset Carcinogenome Chemical Perturbation Carcinogenicity Signatures

4-nitrosomorpholine 1.31 um perturbation at 24 h in HEPG2 (Carcinogenome)

Set type: small molecule perturbation
Association: gene-small molecule perturbation associations by differential expression of gene following small molecule perturbation
Measurement: gene expression by L1000 assay

Increased expression (37):
MYLK, DENND2D, IKBKE, ADGRE5, SUV39H1, AMDHD2, PPARG, NFATC4, CCL2, ABHD6, SLC27A3, H2BC12, SOCS2, CRTAP, CSK, SNCA, CCNF, RRS1, CXCL2, STIMATE, SLC66A3, CHAC1, ADCYAP1R1, NPFFR1, BHMT,
TBXA2R, SIGLEC15, OSBP2, HADHB, KIR3DL3, FANCE, ZNF324B, HSPA8, RAB11FIP1, GPR176, NUDT9, HOXC11

Decreased expression (30):
- HSD17B11 (hydroxysteroid 17-beta dehydrogenase 11)
- HMGCS1 (3-hydroxy-3-methylglutaryl-CoA synthase 1)
- CDC20 (cell division cycle 20)
- TARBP1 (tRNA guanosine 2 -O-methyltransferase TARBP1)
- ITFG1 (integrin alpha FG-GAP repeat containing 1)
- NT5DC2 (5'-nucleotidase domain containing 2)
- TSPAN4 (tetraspanin 4)
- OXA1L (OXA1L mitochondrial inner membrane insertase)
- CCNB1 (cyclin B1)
- SLC35F2 (solute carrier family 35 member F2)
- DNTTIP2 (deoxynucleotidyltransferase terminal interacting protein 2)
- VAT1 (vesicle amine transport 1)
- DNAJA3 (DnaJ heat shock protein family (Hsp40) member A3)
- MAPK13 (mitogen-activated protein kinase 13)
- TES (testin LIM domain protein)
- GNAS (GNAS complex locus)
- UBE3C (ubiquitin protein ligase E3C)
- CD320 (CD320 molecule)
- CDKN1B (cyclin dependent kinase inhibitor 1B)
- FGFR4 (fibroblast growth factor receptor 4)
- FBXL12 (F-box and leucine rich repeat protein 12)
- CPE (carboxypeptidase E)
- CDC25B (cell division cycle 25B)
- PHKG2 (phosphorylase kinase catalytic subunit gamma 2)
- RABAC1 (Rab acceptor 1)
- HNRNPC (heterogeneous nuclear ribonucleoprotein C)
- NAP1L3 (nucleosome assembly protein 1 like 3)
- MAP9 (microtubule associated protein 9)
- MCOLN1 (mucolipin TRP cation channel 1)
- TSEN2 (tRNA splicing endonuclease subunit 2)
